# CPC014 VCAP 6H-s1170-10.0

Organism: Homo sapiens
Source: Enrichr library LINCS L1000 Chem Pert
Set type: genes differentially expressed after treatment with a drug or compound
Resource: https://clue.io/

Up-regulated or higher (20):
- ABL1 (ABL proto-oncogene 1, non-receptor tyrosine kinase)
- CAPN10 (calpain 10)
- CCNA2 (cyclin A2)
- CTRB2 (chymotrypsinogen B2)
- DOK5 (docking protein 5)
- EDA2R (ectodysplasin A2 receptor)
- GNAI3 (G protein subunit alpha i3)
- IGHM (immunoglobulin heavy constant mu)
- MTCL1 (microtubule crosslinking factor 1)
- NOTCH1 (notch receptor 1)
- PIGF (phosphatidylinositol glycan anchor biosynthesis class F)
- PKP3 (plakophilin 3)
- PLXDC1 (plexin domain containing 1)
- PLXNA1 (plexin A1)
- PRKAR1A (protein kinase cAMP-dependent type I regulatory subunit alpha)
- RFPL2 (ret finger protein like 2)
- RFX1 (regulatory factor X1)
- RGS5 (regulator of G protein signaling 5)
- SOX11 (SRY-box transcription factor 11)
- ZNF821 (zinc finger protein 821)

Down-regulated or lower (9):
ADK, COPB2, DTX2, EED, LAMA3, MISP, PHC1, RETREG2, WASHC3
